Organism: Homo sapiens
Source: Harmonizome dataset LINCS L1000 CMAP Signatures of Differentially Expressed Genes for Small Molecules
Set type: small molecule perturbation
Association: gene-small molecule associations by differential expression of gene following small molecule perturbation
Measurement: gene expression by L1000 assay

Increased expression (88):
- PHGDH (phosphoglycerate dehydrogenase)
- GAS6 (growth arrest specific 6)
- H2BC5 (H2B clustered histone 5)
- VPS28 (VPS28 subunit of ESCRT-I)
- SST (somatostatin)
- GPA33 (glycoprotein A33)
- SHTN1 (shootin 1)
- LIMCH1 (LIM and calponin homology domains 1)
- MXRA5 (matrix remodeling associated 5)
- ARMCX2 (armadillo repeat containing X-linked 2)
- CYP4B1 (cytochrome P450 family 4 subfamily B member 1)
- PYCR1 (pyrroline-5-carboxylate reductase 1)
- H2AC6 (H2A clustered histone 6)
- PDGFD (platelet derived growth factor D)
- BST2 (bone marrow stromal cell antigen 2)
- MINDY1 (MINDY lysine 48 deubiquitinase 1)
- FIS1 (fission, mitochondrial 1)
- MEIS1 (Meis homeobox 1)
- ID4 (inhibitor of DNA binding 4)
- VAT1 (vesicle amine transport 1)
- CCPG1 (cell cycle progression 1)
- H1-10 (H1.10 linker histone)
- ITM2A (integral membrane protein 2A)
- NIPSNAP1 (nipsnap homolog 1)
- ITM2C (integral membrane protein 2C)
- CSRP1 (cysteine and glycine rich protein 1)
- CBS (cystathionine beta-synthase)
- LY96 (lymphocyte antigen 96)
- GBP2 (guanylate binding protein 2)
- 1060P11.3
- FOLR1 (folate receptor alpha)
- KYNU (kynureninase)
- ADD3 (adducin 3)
- PEG3 (paternally expressed 3)
- PSAT1 (phosphoserine aminotransferase 1)
- OSR2 (odd-skipped related transciption factor 2)
- MVP (major vault protein)
- H1-2 (H1.2 linker histone, cluster member)
- SULT1A1 (sulfotransferase family 1A member 1)
- RNASE1 (ribonuclease A family member 1, pancreatic)
- AKR1C3 (aldo-keto reductase family 1 member C3)
- PIR (pirin)
- WDR45 (WD repeat domain 45)
- SELENBP1 (selenium binding protein 1)
- PRAF2 (PRA1 domain family member 2)
- DECR1 (2,4-dienoyl-CoA reductase 1)
- HMG20B (high mobility group 20B)
- BEX4 (brain expressed X-linked 4)
- PBXIP1 (PBX homeobox interacting protein 1)
- WFDC2 (WAP four-disulfide core domain 2)
- CRISP3 (cysteine rich secretory protein 3)
- FAM117A (family with sequence similarity 117 member A)
- SERF2 (small EDRK-rich factor 2)
- ATF4 (activating transcription factor 4)
- ATF3 (activating transcription factor 3)
- GUSBP3 (GUSB pseudogene 3)
- PDCD4 (programmed cell death 4)
- PLAAT4 (phospholipase A and acyltransferase 4)
- SHC1 (SHC adaptor protein 1)
- PTGS1 (prostaglandin-endoperoxide synthase 1)
- NQO1 (NAD(P)H quinone dehydrogenase 1)
- AMT (aminomethyltransferase)
- YME1L1 (YME1 like 1 ATPase)
- LIMK2 (LIM domain kinase 2)
- LAMP2 (lysosome associated membrane protein 2)
- ARHGEF3 (Rho guanine nucleotide exchange factor 3)
- TPP1 (tripeptidyl peptidase 1)
- GAB2 (GRB2 associated binding protein 2)
- MAP7 (microtubule associated protein 7)
- ST6GALNAC5 (ST6 N-acetylgalactosaminide alpha-2,6-sialyltransferase 5)
- ABCG2 (ATP binding cassette subfamily G member 2 (JR blood group))
- LCN2 (lipocalin 2)
- MATN2 (matrilin 2)
- XIST (X inactive specific transcript)
- WDTC1 (WD and tetratricopeptide repeats 1)
- UBA7 (ubiquitin like modifier activating enzyme 7)
- NHERF1 (NHERF family PDZ scaffold protein 1)
- SLC7A11 (solute carrier family 7 member 11)
- H2BC12 (H2B clustered histone 12)
- NUPR1 (nuclear protein 1, transcriptional regulator)
- DPM3 (dolichyl-phosphate mannosyltransferase subunit 3, regulatory)
- CASP10 (caspase 10)
- SPON1 (spondin 1)
- SVIL (supervillin)
- DMBT1 (deleted in malignant brain tumors 1)
- HMOX1 (heme oxygenase 1)
- ERBB2 (erb-b2 receptor tyrosine kinase 2)
- CCNG2 (cyclin G2)

Decreased expression (109):
AK4, AKAP12, ALDH1A3, AQP3, ATAD2, BHMT, BNIP3, BZW1, CCNA2, CCND1, CCND3, CD36, CEMIP2, COL4A1, COL4A2, COL6A1, COL6A2, CRCT1, CTPS1, CXCL1, CXCL14, CXCL5, CYTL1, DDX3Y, DKK1,
EFHD2, EGFR, ELK3, ENPP2, F13A1, FABP5, FAM3C, FERMT1, FHL1, FKBP11, FOSL1, GALNT14, GEM, GGH, GINS2, GPI, GPRC5A, HBEGF, HGF, HSPH1, IER3, IGFBP7, IGL, KIT, KRT5,
KRT6B, LOXL2, LTF, LYPD3, MCM3, MS4A1, MTCL1, NETO2, NFIB, PAICS, PAX5, PDLIM1, PHLDA1, PHLDA2, PNP, POLE2, PPIF, PSD3, PUS7, RAD23B, RAN, RCC1, RRM2, S100A2, S100A7,
S100A8, S100A9, SACS, SDHB, SERPINA1, SERPINA3, SFRP1, SLC16A3, SLC16A7, SLC20A1, SLC5A3, SLCO4A1, SPARC, SPHK1, SPINK1, SPOCK1, SPRR1A, SPRR1B, SPRR2B, SPRR3, STK17A, STMN1, STX1A, TACC1, TACSTD2,
TCL1A, TEX10, TFPI2, TGFBI, TLR4, TM4SF1, UBE2C, VCAN, VDAC1

Gene set: BRD-K93123848_RAF 265_A375_24_h_3.33_um
